Organism: Homo sapiens
Source: Harmonizome dataset CMAP Signatures of Differentially Expressed Genes for Small Molecules
Set type: small molecule perturbation
Association: gene-small molecule associations by differential expression of gene following small molecule perturbation
Measurement: gene expression by microarray

Increased expression (99):
ITSN1, KDM6B, CGA, BMERB1, JUND, HMGCS1, APOC1, AKT3, CDK6, CEACAM3, SIM2, SLC7A11, EGR1, DDIT3, SSTR4, IL5RA, SH3BP2, SYDE1, CDKN1C, FOXN2, MAFF, GALNT3, TNFAIP3, COA1, RPS4Y1,
FRK, AGFG2, COL1A1, LTB, GEM, BHLHE40, SH3GL3, HPX, ZNF500, AJAP1, H1-3, TEX15, DNAJB9, ZBTB43, SMPDL3B, CACNA2D1, SERPINA7, LDLR, PTGIS, JUN, PLAU, TENT5C, LRRFIP1, KMT2A, DEAF1,
PADI1, GSN, HOXA10, MMP10, PPP1R15A, POM121L2, RUFY3, MALL, HIGD2A, KLHL24, TCF4, HERPUD1, TRIM2, KCNQ3, SLC66A1, GSK3A, PRPH, DDIT4, ISG20, CSF1, SLC17A6, SLC17A5, NR4A1, USB1, ICAM1,
RNFT1, C1QL1, CACNA1H, PMAIP1, TSC22D2, DYRK3, ARFGEF2, CDK18, ID4, TUBA3C, NOL10, IRS2, TTC9, GFER, IGFBP3, TRIM29, SOX9, RPL10L, ATF3, CLDN17, CD70, TES, SYBU, INSIG1

Decreased expression (97):
- ACTG2 (actin gamma 2, smooth muscle)
- ANKRD2 (ankyrin repeat domain 2)
- AXIN1 (axin 1)
- B3GALT4 (beta-1,3-galactosyltransferase 4)
- B3GNT3 (UDP-GlcNAc:betaGal beta-1,3-N-acetylglucosaminyltransferase 3)
- BAHD1 (bromo adjacent homology domain containing 1)
- BRINP3 (BMP/retinoic acid inducible neural specific 3)
- C1orf56 (chromosome 1 open reading frame 56)
- C9orf40 (chromosome 9 open reading frame 40)
- CFD (complement factor D)
- CHMP6 (charged multivesicular body protein 6)
- CHST8 (carbohydrate sulfotransferase 8)
- CNR2 (cannabinoid receptor 2)
- CPTP (ceramide-1-phosphate transfer protein)
- CTSF (cathepsin F)
- DAPP1 (dual adaptor of phosphotyrosine and 3-phosphoinositides 1)
- DENND4A (DENN domain containing 4A)
- DLST (dihydrolipoamide S-succinyltransferase)
- DMTN (dematin actin binding protein)
- DNAJA4 (DnaJ heat shock protein family (Hsp40) member A4)
- DSCAM (DS cell adhesion molecule)
- EGFL7 (EGF like domain multiple 7)
- ENO3 (enolase 3)
- ERF (ETS2 repressor factor)
- ERN2 (endoplasmic reticulum to nucleus signaling 2)
- F3 (coagulation factor III, tissue factor)
- FAM131A (family with sequence similarity 131 member A)
- FKBP5 (FKBP prolyl isomerase 5)
- GRPR (gastrin releasing peptide receptor)
- H2AC13 (H2A clustered histone 13)
- HERC5 (HECT and RLD domain containing E3 ubiquitin protein ligase 5)
- HOXC10 (homeobox C10)
- HPN (hepsin)
- HSPA1L (heat shock protein family A (Hsp70) member 1 like)
- IL12RB1 (interleukin 12 receptor subunit beta 1)
- IL4R (interleukin 4 receptor)
- INPP5E (inositol polyphosphate-5-phosphatase E)
- IPO8 (importin 8)
- ITGA3 (integrin subunit alpha 3)
- JHY (junctional cadherin complex regulator)
- LCP1 (lymphocyte cytosolic protein 1)
- LOC100287590
- LOC730101 (uncharacterized LOC730101)
- LRRC61 (leucine rich repeat containing 61)
- LSM14B (LSM family member 14B)
- LTBP2 (latent transforming growth factor beta binding protein 2)
- MICALL2 (MICAL like 2)
- MINDY3 (MINDY lysine 48 deubiquitinase 3)
- MRPL44 (mitochondrial ribosomal protein L44)
- MSI1 (musashi RNA binding protein 1)
- NEUROD4 (neuronal differentiation 4)
- NLRX1 (NLR family member X1)
- NPIPB3 (nuclear pore complex interacting protein family member B3)
- P2RY6 (pyrimidinergic receptor P2Y6)
- PACSIN3 (protein kinase C and casein kinase substrate in neurons 3)
- PER3 (period circadian regulator 3)
- PGGHG (protein-glucosylgalactosylhydroxylysine glucosidase)
- PHC1 (polyhomeotic homolog 1)
- PLCB3 (phospholipase C beta 3)
- PLD2 (phospholipase D2)
- PLEKHB1 (pleckstrin homology domain containing B1)
- PPP1R3C (protein phosphatase 1 regulatory subunit 3C)
- PRKAR1B (protein kinase cAMP-dependent type I regulatory subunit beta)
- PRRG1 (proline rich and Gla domain 1)
- RAB30 (RAB30, member RAS oncogene family)
- RGL2 (ral guanine nucleotide dissociation stimulator like 2)
- RNF39 (ring finger protein 39)
- RPAP1 (RNA polymerase II associated protein 1)
- RSPH14 (radial spoke head 14 homolog)
- RTL10 (retrotransposon Gag like 10)
- SAYSD1 (SAYSVFN motif domain containing 1)
- SCD5 (stearoyl-CoA desaturase 5)
- SDC3 (syndecan 3)
- SH2B3 (SH2B adaptor protein 3)
- SLC3A1 (solute carrier family 3 member 1)
- SMARCD3 (SWI/SNF related BAF chromatin remodeling complex subunit D3)
- SPIDR (scaffold protein involved in DNA repair)
- SPINK4 (serine peptidase inhibitor Kazal type 4)
- SPRYD7 (SPRY domain containing 7)
- STRA6 (signaling receptor and transporter of retinol STRA6)
- SULT4A1 (sulfotransferase family 4A member 1)
- SUV39H2 (SUV39H2 histone lysine methyltransferase)
- TCTN2 (tectonic family member 2)
- TINF2 (TERF1 interacting nuclear factor 2)
- TMC5 (transmembrane channel like 5)
- TMEM223 (transmembrane protein 223)
- TRAIP (TRAF interacting protein)
- TRPM4 (transient receptor potential cation channel subfamily M member 4)
- UNC119 (unc-119 lipid binding chaperone)
- VEGFB (vascular endothelial growth factor B)
- VGF (VGF nerve growth factor inducible)
- WDR62 (WD repeat domain 62)
- ZNF205 (zinc finger protein 205)
- ZNF669 (zinc finger protein 669)
- ZNF747 (zinc finger protein 747)
- ZNF76 (zinc finger protein 76)
- ZSCAN31 (zinc finger and SCAN domain containing 31)

Set: perphenazine-1540
